Organism: Homo sapiens
Source: Harmonizome dataset LINCS L1000 CMAP Signatures of Differentially Expressed Genes for Small Molecules
Set type: small molecule perturbation
Association: gene-small molecule associations by differential expression of gene following small molecule perturbation
Measurement: gene expression by L1000 assay

Increased expression (28):
- 1060P11.3
- ACP3 (acid phosphatase 3)
- ALDH1A1 (aldehyde dehydrogenase 1 family member A1)
- AMD1 (adenosylmethionine decarboxylase 1)
- ARG2 (arginase 2)
- BASP1 (brain abundant membrane attached signal protein 1)
- CASP10 (caspase 10)
- CD24 (CD24 molecule)
- CD74 (CD74 molecule)
- CD9 (CD9 molecule)
- CRISP3 (cysteine rich secretory protein 3)
- CTSS (cathepsin S)
- CXCL9 (C-X-C motif chemokine ligand 9)
- DEGS1 (delta 4-desaturase, sphingolipid 1)
- ESRP1 (epithelial splicing regulatory protein 1)
- GALNT14 (polypeptide N-acetylgalactosaminyltransferase 14)
- GUCY1A1 (guanylate cyclase 1 soluble subunit alpha 1)
- KCNS3 (potassium voltage-gated channel modifier subfamily S member 3)
- KLF4 (KLF transcription factor 4)
- MSMB (microseminoprotein beta)
- NOTCH2 (notch receptor 2)
- QPCT (glutaminyl-peptide cyclotransferase)
- RHOB (ras homolog family member B)
- SLC1A4 (solute carrier family 1 member 4)
- SORBS2 (sorbin and SH3 domain containing 2)
- SPTBN1 (spectrin beta, non-erythrocytic 1)
- TARP (TCR gamma alternate reading frame protein)
- TM4SF1 (transmembrane 4 L six family member 1)

Decreased expression (55):
- ACTG2 (actin gamma 2, smooth muscle)
- ADGRG2 (adhesion G protein-coupled receptor G2)
- AMDHD2 (amidohydrolase domain containing 2)
- ASS1 (argininosuccinate synthase 1)
- BEX1 (brain expressed X-linked 1)
- CDH11 (cadherin 11)
- CHI3L1 (chitinase 3 like 1)
- COL6A1 (collagen type VI alpha 1 chain)
- DDX3Y (DEAD-box helicase 3 Y-linked)
- EIF1AY (eukaryotic translation initiation factor 1A Y-linked)
- FABP1 (fatty acid binding protein 1)
- FAS (Fas cell surface death receptor)
- FCGBP (Fc gamma binding protein)
- FOXF1 (forkhead box F1)
- GAS1 (growth arrest specific 1)
- GMDS (GDP-mannose 4,6-dehydratase)
- GOLGA8A (golgin A8 family member A)
- HEY1 (hes related family bHLH transcription factor with YRPW motif 1)
- HPGD (15-hydroxyprostaglandin dehydrogenase)
- IFI6 (interferon alpha inducible protein 6)
- IGKC (immunoglobulin kappa constant)
- ISG15 (ISG15 ubiquitin like modifier)
- ITGB4 (integrin subunit beta 4)
- JMJD6 (jumonji domain containing 6, arginine demethylase and lysine hydroxylase)
- KDM5D (lysine demethylase 5D)
- KRT19 (keratin 19)
- KRT20 (keratin 20)
- LAMB3 (laminin subunit beta 3)
- LAMP5 (lysosome associated membrane protein 5)
- LGALS3BP (galectin 3 binding protein)
- LGALS4 (galectin 4)
- LRRC17 (leucine rich repeat containing 17)
- LTBP1 (latent transforming growth factor beta binding protein 1)
- MAPT (microtubule associated protein tau)
- MCUR1 (mitochondrial calcium uniporter regulator 1)
- MFAP4 (microfibril associated protein 4)
- MUC5B (mucin 5B, oligomeric mucus/gel-forming)
- NAT1 (N-acetyltransferase 1)
- NES (nestin)
- NUP85 (nucleoporin 85)
- OAS1 (2'-5'-oligoadenylate synthetase 1)
- OLFM4 (olfactomedin 4)
- PAN2 (poly(A) specific ribonuclease subunit PAN2)
- PLAT (plasminogen activator, tissue type)
- RCN3 (reticulocalbin 3)
- RPS4Y1 (ribosomal protein S4 Y-linked 1)
- SCG2 (secretogranin II)
- SEL1L3 (SEL1L family member 3)
- SERPINF1 (serpin family F member 1)
- SLC26A3 (solute carrier family 26 member 3)
- SPINK1 (serine peptidase inhibitor Kazal type 1)
- SRPX (sushi repeat containing protein X-linked)
- TFF3 (trefoil factor 3)
- TM4SF4 (transmembrane 4 L six family member 4)
- VAV3 (vav guanine nucleotide exchange factor 3)

Gene list: BRD-U22633929_XMD11-85H_MDAMB231_3_h_0.04_um
